CPC001 VCAP 24H-BRD-A95445494-10.0
Homo sapiens, Enrichr library LINCS L1000 Chem Pert

Set type: genes differentially expressed after treatment with a drug or compound
Resource: https://clue.io/

Up-regulated or higher (12):
- DSP (desmoplakin)
- ACTB (actin beta)
- HLA-DRA (major histocompatibility complex, class II, DR alpha)
- PIK3C2B (phosphatidylinositol-4-phosphate 3-kinase catalytic subunit type 2 beta)
- ENPP1 (ectonucleotide pyrophosphatase/phosphodiesterase 1)
- TMCO1 (transmembrane and coiled-coil domains 1)
- PPP1R17 (protein phosphatase 1 regulatory subunit 17)
- CDC14B (cell division cycle 14B)
- ALDH6A1 (aldehyde dehydrogenase 6 family member A1)
- TMEM230 (transmembrane protein 230)
- ELK4 (ETS transcription factor ELK4)
- APMAP (adipocyte plasma membrane associated protein)

Down-regulated or lower (7):
SMYD3, PDE6G, NR3C1, NR0B2, INTS9, PPP1R14B, PRKCI
